Compound: sulconazole
Species: Homo sapiens
Database: DSigDB
Evidence: expression signature from Connectivity Map microarrays

Down in HL60 cells (19):
SLC2A5, CCL3L1, EGR1, CCL3L3, CCNE2, SLC6A8, PLIN2, ADM, CXCL8, MAFF, CD69, SLC2A14, CCL3, HCAR3, DDIT4, RGS2, TBC1D30, SLC2A3, RGS1

Up in HL60 cells (3):
- RPS11 (ribosomal protein S11)
- RPL37A (ribosomal protein L37a)
- RPS10 (ribosomal protein S10)

Down in MCF7 cells (1):
TRMT2B

Up in MCF7 cells (36):
- IFIT1 (interferon induced protein with tetratricopeptide repeats 1)
- OASL (2'-5'-oligoadenylate synthetase like)
- RGS2 (regulator of G protein signaling 2)
- DNAJB9 (DnaJ heat shock protein family (Hsp40) member B9)
- H3C1 (H3 clustered histone 1)
- PPP1R15A (protein phosphatase 1 regulatory subunit 15A)
- FOS (Fos proto-oncogene, AP-1 transcription factor subunit)
- H3C10 (H3 clustered histone 10)
- H2AC7 (H2A clustered histone 7)
- ATF3 (activating transcription factor 3)
- H3C2 (H3 clustered histone 2)
- H3C4 (H3 clustered histone 4)
- MAFF (MAF bZIP transcription factor F)
- TNFAIP3 (TNF alpha induced protein 3)
- EGR1 (early growth response 1)
- DDIT3 (DNA damage inducible transcript 3)
- HSPA6 (heat shock protein family A (Hsp70) member 6)
- H3C11 (H3 clustered histone 11)
- H3C8 (H3 clustered histone 8)
- HMGCS1 (3-hydroxy-3-methylglutaryl-CoA synthase 1)
- RIGI (RNA sensor RIG-I)
- GEM (GTP binding protein overexpressed in skeletal muscle)
- AKIP1 (A-kinase interacting protein 1)
- SLC7A11 (solute carrier family 7 member 11)
- DUSP1 (dual specificity phosphatase 1)
- H3C6 (H3 clustered histone 6)
- BHLHE40 (basic helix-loop-helix family member e40)
- NUAK2 (NUAK family kinase 2)
- KLF6 (KLF transcription factor 6)
- DDIT4 (DNA damage inducible transcript 4)
- H3C3 (H3 clustered histone 3)
- PMAIP1 (phorbol-12-myristate-13-acetate-induced protein 1)
- JUN (Jun proto-oncogene, AP-1 transcription factor subunit)
- H3C12 (H3 clustered histone 12)
- H3C7 (H3 clustered histone 7)
- ARC (activity regulated cytoskeleton associated protein)

Down in PC3 cells (2):
- PSME4 (proteasome activator subunit 4)
- LMNB1 (lamin B1)

Up in PC3 cells (3):
- ATF3 (activating transcription factor 3)
- IFIT1 (interferon induced protein with tetratricopeptide repeats 1)
- OASL (2'-5'-oligoadenylate synthetase like)
